Organism: Homo sapiens
Source: Enrichr library LINCS L1000 Chem Pert Consensus Sigs
Set type: genes differentially expressed after treatment with a drug or compound
Resource: https://maayanlab.cloud/sigcom-lincs/#/Download

Up-regulated or higher (245):
ABCA2, ACADVL, ACTA1, ACTA2, ADAMTS1, ADAMTS5, AGRN, AHNAK2, AKR1B1, ALDH1A3, AMIGO2, ANXA3, APOLD1, AREG, ARHGEF18, ASF1B, ATF3, ATP1B1, ATP6V1D, BASP1, BST2, CAPG, CCN1, CCND3, CCP110,
CDKN1A, CDR2L, CES2, CHAC1, CKM, CLIC3, CNP, COCH, COL15A1, COL6A2, CRISPLD2, CRNN, CRYAB, CSRP1, CSRP2, DDAH1, DDB2, DDX60, DES, DHRS1, DKK1, DNAJB2, DUSP5, DYRK3, DYSF,
ECM1, EEF1A2, ELK3, ENO3, EPHA2, EPS8L2, FAM111A, FAM50A, FAS, FEN1, FHL1, FHL2, FLNA, FSTL3, G0S2, GALC, GDF15, GNAS, GNG11, GPRC5A, GPX3, GREM1, GSDME, GSTM3, GSTP1,
GYS1, HBEGF, HEBP1, HERC5, HERC6, HLA-DPA1, HSPB8, ID1, IFI27, IFI44, IFI44L, IFI6, IFIT1, IFIT3, IFIT5, IGFBP3, IGFBP6, IGLL1, IL1RN, IL32, INHBA, IRF7, IRF9, ISG15, ITGA3,
ITGB4, KANK2, KCNJ16, KDELR3, KLHL41, KRT14, KRT16, KRT17, KRT5, KRT6A, KRT6B, KRT7, LAMB3, LAMC2, LARP6, LDB3, LGALS1, LGALS3BP, LIF, LIG1, LOXL1, LSS, LYPD3, MACF1, MAF,
MAP7D1, MET, MFAP2, MICALL1, MICB, MKNK2, MLLT11, MPRIP, MSMO1, MSRB2, MX1, MXRA7, MYL2, MYL6B, NACC2, NAV2, NR3C1, NUSAP1, OAS1, OAS2, OAS3, OGFRL1, PACSIN2, PALLD, PARP12,
PCSK1N, PDGFA, PDLIM4, PDLIM7, PFKL, PHLDA3, PHYH, PIDD1, PIEZO1, PIK3C2B, PLA1A, PLAT, PLAU, PLEK2, PLK2, PLSCR3, PLXNB2, PNMA8A, PPL, PPP1R13L, PPP1R3C, PRSS3, PSMB8, PSMB9, PTN,
PYGL, RBCK1, REG1A, RHCG, RHOB, RHOD, RHOF, RPS27L, RRAGD, RRM2, RSAD2, S100A11, S100A2, SAMD9, SDC1, SDC4, SERPINB5, SESN1, SFN, SFRP1, SGK1, SH3GLB2, SIK1, SLC7A5, SPOCK1,
SPRR1A, SPRR1B, SPRR2B, SRPX, ST6GALNAC2, STAT1, STC1, SVIL, SYNM, TACSTD2, TAP1, TAX1BP3, TFPI2, TGFA, TGM1, TIGAR, TIMP1, TNFRSF10B, TNFRSF12A, TNIP1, TNNC1, TNNC2, TNNI2, TNS1, TP53I3,
TRAPPC3, TRIM22, TRIM29, TRIOBP, TST, TTN, TUBA1A, TUBA4A, TUBB6, TUFT1, TYMS, UPP1, VEGFC, WSB2, ZCCHC24, ZDHHC11, ZNF106, ZNF185, ZSWIM8, ZWINT

Down-regulated or lower (239):
A2M, AGPS, AHSG, AK4, AMPH, AP5M1, APIP, APOA2, APOC1, AQP4, ARHGDIB, ARL5A, ASCL1, ATG5, ATP5F1C, AUH, B4GALT1, BAALC, BCL2L14, BCLAF1, BEX1, BICD1, BMP6, C1QB, CAPZA2,
CD163, CD1E, CDKN1B, CHI3L1, CLCA1, CLDN10, CLEC11A, CNIH1, CNOT7, COLEC12, COMMD10, CP, CPB2, CRK, CRYM, CSNK1A1, CYB5A, DAPK1, DBT, DMAC2L, DOCK4, DOK5, DPH5, E2F5, EAPP,
EBAG9, EIF5A, ELANE, EML4, ERC2, ESR1, EXOC5, FAM169A, FAR2, FBL, FCER1G, FCGBP, FGB, FGG, FKBP1B, FMO3, FNDC3B, FOXG1, FZD3, GABPB1, GABRA2, GAP43, GAS1, GASK1B, GIN1,
GLDC, GLUL, GMFG, GPHN, GRIA1, HEATR1, HNMT, HP, HSPA1A, HSPA8, HSPE1, IL1R1, ITIH2, KDM5D, KHDRBS3, KIF20A, KMO, KRAS, L1TD1, LDAH, LDB2, LEFTY1, LIAS, LMAN1, LPL,
LSM1, LYN, LYPLA1, LYRM4, LYZ, MANEA, MAP2K5, MARCKS, MECOM, MKKS, MMP16, MPHOSPH6, MPPED2, MRPL12, MRPS18B, MRPS28, MRPS30, MS4A4A, MUC4, MYC, NAA15, NANOG, NAPG, NDUFAF4, NDUFB5,
NLGN4X, NOX1, NPY1R, NSA2, NTS, NUBPL, NUDT11, NUP37, OGT, ORM1, PBK, PBX1, PCSK1, PEG3, PGK1, PIR, PKP2, PLCB1, PLK1, PLPPR1, PMP2, PNO1, POT1, PRKAR2B, PSMA6,
PSMC6, PTPN2, PTPRO, PTPRZ1, QRSL1, RAB20, RBM3, RESF1, REV1, RGCC, RGS10, RMND1, RNASE1, RNASE2, RNASET2, RNF138, RPRD1A, RPS4Y1, RPS6KA3, RREB1, RRP15, RSL1D1, RSL24D1, SATB2, SCAMP1,
SCD5, SCG3, SCGB1A1, SCGB2A2, SCRG1, SCYL2, SEH1L, SELENBP1, SELENOF, SELENOP, SERPINA1, SERPINA3, SERPINF1, SFPQ, SINHCAF, SIRT5, SLC15A2, SLC1A3, SLC38A6, SLC39A9, SMAD2, SPIN1, SPON1, SPTSSA, SRSF1,
ST6GAL1, STAR, STEAP1, STIMATE, SYBU, TAF9B, TANK, TASP1, TBCA, TBL1XR1, TF, TFF3, TFPI, TIMM17A, TIMM9, TMED10, TMEM100, TMEM123, TMEM14A, TMEM168, TMEM176B, TMEM242, TMSB15A, TMT1A, TOX3,
TSEN2, TXNDC9, TXNL1, UFL1, UQCRC2, USP7, VCAM1, VSNL1, WASL, WDR12, ZNF124, ZNF277, ZNF573, ZNF587

Gene list: Trifluridine
